Set: Cytarabine (hydrochloride)_BT-474
Species: Homo sapiens
Database: Harmonizome dataset Tahoe Therapeutics Tahoe 100M Perturbation Atlas
Description: Cytarabine (hydrochloride) perturbation in BT-474 cell line (Tahoe Therapeutics)
Set type: drug perturbation
Association: gene-drug perturbation associations by differential expression of gene following drug perturbation
Measurement: gene expression by RNA-seq

Increased expression (100):
- HMGCS1 (3-hydroxy-3-methylglutaryl-CoA synthase 1)
- PTMA (prothymosin alpha)
- IGFBP5 (insulin like growth factor binding protein 5)
- VMP1 (vacuole membrane protein 1)
- MDM2 (MDM2 proto-oncogene)
- ERBB2 (erb-b2 receptor tyrosine kinase 2)
- ACSS2 (acyl-CoA synthetase short chain family member 2)
- HSP90AB1 (heat shock protein 90 alpha family class B member 1)
- ELOVL5 (ELOVL fatty acid elongase 5)
- ITCH (itchy E3 ubiquitin protein ligase)
- SDC4 (syndecan 4)
- NCOA3 (nuclear receptor coactivator 3)
- TPM3 (tropomyosin 3)
- MACF1 (microtubule actin crosslinking factor 1)
- TRPC4AP (transient receptor potential cation channel subfamily C member 4 associated protein)
- SET (SET nuclear proto-oncogene)
- NEDD4L (NEDD4 like E3 ubiquitin protein ligase)
- MYH9 (myosin heavy chain 9)
- MYL6 (myosin light chain 6)
- DSPP (dentin sialophosphoprotein)
- ACSL3 (acyl-CoA synthetase long chain family member 3)
- CCNL1 (cyclin L1)
- HIF1A (hypoxia inducible factor 1 subunit alpha)
- ENAH (ENAH actin regulator)
- KIAA1217 (KIAA1217)
- SYNE2 (spectrin repeat containing nuclear envelope protein 2)
- KAZN (kazrin, periplakin interacting protein)
- HSPA8 (heat shock protein family A (Hsp70) member 8)
- PBX1 (PBX homeobox 1)
- SHROOM3 (shroom family member 3)
- KRT8 (keratin 8)
- MSMO1 (methylsterol monooxygenase 1)
- PABPC1 (poly(A) binding protein cytoplasmic 1)
- ALCAM (activated leukocyte cell adhesion molecule)
- SHANK2 (SH3 and multiple ankyrin repeat domains 2)
- LRBA (LPS responsive beige-like anchor protein)
- ELF3 (E74 like ETS transcription factor 3)
- POLA1 (DNA polymerase alpha 1, catalytic subunit)
- PDLIM5 (PDZ and LIM domain 5)
- RAB6A (RAB6A, member RAS oncogene family)
- TMSB4X (thymosin beta 4 X-linked)
- DUSP16 (dual specificity phosphatase 16)
- ATAD2 (ATPase family AAA domain containing 2)
- NPM1 (nucleophosmin 1)
- BZW1 (basic leucine zipper and W2 domains 1)
- HSP90AA1 (heat shock protein 90 alpha family class A member 1)
- HNRNPA1 (heterogeneous nuclear ribonucleoprotein A1)
- DNAJC5 (DnaJ heat shock protein family (Hsp40) member C5)
- PDCD4 (programmed cell death 4)
- MYO6 (myosin VI)
- RNASE1 (ribonuclease A family member 1, pancreatic)
- MYO10 (myosin X)
- PRLR (prolactin receptor)
- AHNAK (AHNAK nucleoprotein)
- RPS3 (ribosomal protein S3)
- EHMT1 (euchromatic histone lysine methyltransferase 1)
- ZC3H11A (zinc finger CCCH-type containing 11A)
- UBA6 (ubiquitin like modifier activating enzyme 6)
- TMEM41B (transmembrane protein 41B)
- BCLAF1 (BCL2 associated transcription factor 1)
- PPP1R15A (protein phosphatase 1 regulatory subunit 15A)
- TENM2 (teneurin transmembrane protein 2)
- RRM2 (ribonucleotide reductase regulatory subunit M2)
- RPS6KA5 (ribosomal protein S6 kinase A5)
- RNF19A (ring finger protein 19A, RBR E3 ubiquitin protein ligase)
- BCAS1 (brain enriched myelin associated protein 1)
- ACTG1 (actin gamma 1)
- B4GALT5 (beta-1,4-galactosyltransferase 5)
- YWHAQ (tyrosine 3-monooxygenase/tryptophan 5-monooxygenase activation protein theta)
- ATP8B1 (ATPase phospholipid transporting 8B1)
- WWOX (WW domain containing oxidoreductase)
- CTNNA1 (catenin alpha 1)
- CTNND1 (catenin delta 1)
- USP3 (ubiquitin specific peptidase 3)
- RAD21 (RAD21 cohesin complex component)
- DENND4A (DENN domain containing 4A)
- DHX15 (DEAH-box helicase 15)
- KIF16B (kinesin family member 16B)
- AUTS2 (activator of transcription and developmental regulator AUTS2)
- PMEPA1 (prostate transmembrane protein, androgen induced 1)
- TOM1L1 (target of myb1 like 1 membrane trafficking protein)
- INSIG1 (insulin induced gene 1)
- UBR5 (ubiquitin protein ligase E3 component n-recognin 5)
- EIF4G1 (eukaryotic translation initiation factor 4 gamma 1)
- NCAM2 (neural cell adhesion molecule 2)
- CALR (calreticulin)
- SUCO (SUN domain containing ossification factor)
- TOP6BL (TOP6B like initiator of meiotic double strand breaks)
- NAMPT (nicotinamide phosphoribosyltransferase)
- ABTB2 (ankyrin repeat and BTB domain containing 2)
- CSDE1 (cold shock domain containing E1)
- HSPA9 (heat shock protein family A (Hsp70) member 9)
- NAALADL2 (N-acetylated alpha-linked acidic dipeptidase like 2)
- INPP4B (inositol polyphosphate-4-phosphatase type II B)
- GOLGA4 (golgin A4)
- TFRC (transferrin receptor)
- PPM1D (protein phosphatase, Mg2+/Mn2+ dependent 1D)
- NCOA7 (nuclear receptor coactivator 7)
- MED13L (mediator complex subunit 13L)
- G3BP2 (G3BP stress granule assembly factor 2)

Decreased expression (100):
GAPDH, TMSB10, MT2A, RPL19, NDRG1, RPL23, S100A9, INTS6, FTH1, SERPINA3, CALM1, S100A8, RIMS2, ADARB1, FBXL20, EGFR, DYNLRB1, EFNA5, MMP24OS, ANKRD12, FTL, RPL32, IFI6, SP100, GBE1,
CCND1, ZSWIM6, ADNP, KRT86, EIF1, RAB7A, AREG, PPDPF, ERO1A, ASPM, YWHAB, PARP14, RPL35A, S100A11, RPS24, PDE4D, WSB1, S100A7, LUC7L3, APPBP2, RPLP1, HSP90B1, RPS29, SLC38A2, RPL9,
NABP1, OSMR, EPAS1, RPL28, RPL35, S100P, S100A14, SNX14, RPL31, STXBP4, ZBTB20, LMO7, PNRC1, LOXL2, PLSCR2, KDM4B, TXNRD1, VIM, SYNRG, GLCCI1, DDX60, SLC38A1, PRR11, LOC112694756, RPL5,
PITPNC1, PACS1, ARMH4, UQCRB, SPATS2L, TUBB4B, HELZ2, CD55, LOC102724023, PLSCR1, VAPB, S100A10, ST8SIA6, EGR1, RGS6, NTN4, NUFIP2, IFIH1, TPT1, TMBIM6, FAM177A1, WARS1, TUBB, RPL8, CD44
